L755507
Homo sapiens, Enrichr library Proteomics Drug Atlas 2023

Set type: proteins whose abundance changes after treatment with a compound
Resource: https://www.nature.com/articles/s41587-022-01539-0

Up-regulated or higher (146):
- ABHD2 (abhydrolase domain containing 2, acylglycerol lipase)
- ABHD3 (abhydrolase domain containing 3, phospholipase)
- ACACA (acetyl-CoA carboxylase alpha)
- ACACB (acetyl-CoA carboxylase beta)
- ACAT2 (acetyl-CoA acetyltransferase 2)
- ACLY (ATP citrate lyase)
- ACSS2 (acyl-CoA synthetase short chain family member 2)
- ADCY9 (adenylate cyclase 9)
- AHCYL2 (adenosylhomocysteinase like 2)
- ALDOC (aldolase, fructose-bisphosphate C)
- ANKRD36 (ankyrin repeat domain 36)
- APLP2 (amyloid beta precursor like protein 2)
- APOB (apolipoprotein B)
- APOE (apolipoprotein E)
- AREG (amphiregulin)
- ARPC1A (actin related protein 2/3 complex subunit 1A)
- B4GALT1 (beta-1,4-galactosyltransferase 1)
- B4GALT5 (beta-1,4-galactosyltransferase 5)
- CALCOCO2 (calcium binding and coiled-coil domain 2)
- CASP10 (caspase 10)
- CHRNA5 (cholinergic receptor nicotinic alpha 5 subunit)
- COA5 (cytochrome c oxidase assembly factor 5)
- CRLF3 (cytokine receptor like factor 3)
- CST6 (cystatin E/M)
- CTSH (cathepsin H)
- CTSL (cathepsin L)
- CYP51A1 (cytochrome P450 family 51 subfamily A member 1)
- DHCR24 (24-dehydrocholesterol reductase)
- DHCR7 (7-dehydrocholesterol reductase)
- DNAH6 (dynein axonemal heavy chain 6)
- DOCK11 (dedicator of cytokinesis 11)
- DTWD2 (DTW motif tRNA-uridine aminocarboxypropyltransferase 2)
- DYNLT3 (dynein light chain Tctex-type 3)
- ECM1 (extracellular matrix protein 1)
- EID2 (EP300 interacting inhibitor of differentiation 2)
- ELOVL6 (ELOVL fatty acid elongase 6)
- ERG28 (ergosterol biosynthesis 28 homolog)
- FADS1 (fatty acid desaturase 1)
- FADS3 (fatty acid desaturase 3)
- FAM117A (family with sequence similarity 117 member A)
- FAR1 (fatty acyl-CoA reductase 1)
- FASN (fatty acid synthase)
- FAT1 (FAT atypical cadherin 1)
- FCF1 (FCF1 rRNA-processing protein)
- FDFT1 (farnesyl-diphosphate farnesyltransferase 1)
- FDPS (farnesyl diphosphate synthase)
- FGFBP1 (fibroblast growth factor binding protein 1)
- FGFR4 (fibroblast growth factor receptor 4)
- FRMD5 (FERM domain containing 5)
- FRRS1 (ferric chelate reductase 1)
- FTH1 (ferritin heavy chain 1)
- GJC1 (gap junction protein gamma 1)
- GNE (glucosamine (UDP-N-acetyl)-2-epimerase/N-acetylmannosamine kinase)
- HMGCR (3-hydroxy-3-methylglutaryl-CoA reductase)
- HMGCS1 (3-hydroxy-3-methylglutaryl-CoA synthase 1)
- HMOX1 (heme oxygenase 1)
- HSD17B12 (hydroxysteroid 17-beta dehydrogenase 12)
- HSD17B7 (hydroxysteroid 17-beta dehydrogenase 7)
- IDI1 (isopentenyl-diphosphate delta isomerase 1)
- IGSF8 (immunoglobulin superfamily member 8)
- ITM2B (integral membrane protein 2B)
- ITM2C (integral membrane protein 2C)
- LAPTM4A (lysosomal protein transmembrane 4 alpha)
- LDLR (low density lipoprotein receptor)
- LPIN1 (lipin 1)
- LRP10 (LDL receptor related protein 10)
- LSS (lanosterol synthase)
- MAP1LC3B2 (microtubule associated protein 1 light chain 3 beta 2)
- MCL1 (MCL1 apoptosis regulator, BCL2 family member)
- MGST3 (microsomal glutathione S-transferase 3)
- MICA (MHC class I polypeptide-related sequence A)
- MICB (MHC class I polypeptide-related sequence B)
- MID1IP1 (MID1 interacting protein 1)
- MLXIPL (MLX interacting protein like)
- MPZL2 (myelin protein zero like 2)
- MVD (mevalonate diphosphate decarboxylase)
- MVK (mevalonate kinase)
- NAGS (N-acetylglutamate synthase)
- NBR1 (NBR1 autophagy cargo receptor)
- NCOA4 (nuclear receptor coactivator 4)
- NDFIP1 (Nedd4 family interacting protein 1)
- NDFIP2 (Nedd4 family interacting protein 2)
- NEU1 (neuraminidase 1)
- NHP2 (NHP2 ribonucleoprotein)
- NPC1 (NPC intracellular cholesterol transporter 1)
- NRP1 (neuropilin 1)
- NSDHL (NAD(P) dependent 3-beta-hydroxysteroid dehydrogenase NSDHL)
- OSMR (oncostatin M receptor)
- PANK3 (pantothenate kinase 3)
- PBXIP1 (PBX homeobox interacting protein 1)
- PCDH1 (protocadherin 1)
- PCSK9 (proprotein convertase subtilisin/kexin type 9)
- PEG10 (paternally expressed 10)
- PFKFB1 (6-phosphofructo-2-kinase/fructose-2,6-biphosphatase 1)
- PFKFB4 (6-phosphofructo-2-kinase/fructose-2,6-biphosphatase 4)
- PIP (prolactin induced protein)
- PIWIL2 (piwi like RNA-mediated gene silencing 2)
- PLK4 (polo like kinase 4)
- POF1B (POF1B actin binding protein)
- RDH11 (retinol dehydrogenase 11)
- REEP1 (receptor accessory protein 1)
- RETREG1 (reticulophagy regulator 1)
- RETSAT (retinol saturase)
- RNF145 (ring finger protein 145)
- RNF149 (ring finger protein 149)
- RPL15 (ribosomal protein L15)
- RTN4R (reticulon 4 receptor)
- S100A14 (S100 calcium binding protein A14)
- SBSN (suprabasin)
- SC5D (sterol-C5-desaturase)
- SCAPER (S-phase cyclin A associated protein in the ER)
- SCARB1 (scavenger receptor class B member 1)
- SCD (stearoyl-CoA desaturase)
- SCNN1A (sodium channel epithelial 1 subunit alpha)
- SERINC1 (serine incorporator 1)
- SF1 (splicing factor 1)
- SLC25A1 (solute carrier family 25 member 1)
- SLC71A2 (solute carrier family 71 member 2)
- SNCA (synuclein alpha)
- SPINT2 (serine peptidase inhibitor, Kunitz type 2)
- SQLE (squalene epoxidase)
- SQSTM1 (sequestosome 1)
- SREBF2 (sterol regulatory element binding transcription factor 2)
- STARD4 (StAR related lipid transfer domain containing 4)
- STK16 (serine/threonine kinase 16)
- SUB1 (SUB1 regulator of transcription)
- TAX1BP1 (Tax1 binding protein 1)
- TINAGL1 (tubulointerstitial nephritis antigen like 1)
- TM7SF2 (transmembrane 7 superfamily member 2)
- TMEM200A (transmembrane protein 200A)
- TMEM59 (transmembrane protein 59)
- TNFSF9 (TNF superfamily member 9)
- TOR2A (torsin family 2 member A)
- TRIM2 (tripartite motif containing 2)
- TRIM29 (tripartite motif containing 29)
- TTC38 (tetratricopeptide repeat domain 38)
- TVP23C (trans-golgi network vesicle protein 23 homolog C)
- UBR3 (ubiquitin protein ligase E3 component n-recognin 3)
- UCK1 (uridine-cytidine kinase 1)
- USP53 (ubiquitin specific peptidase 53)
- WWC2 (WW and C2 domain containing 2)
- ZBTB4 (zinc finger and BTB domain containing 4)
- ZCCHC10 (zinc finger CCHC-type containing 10)
- ZNF3 (zinc finger protein 3)
- ZNF430 (zinc finger protein 430)
- ZNF544 (zinc finger protein 544)

Down-regulated or lower (143):
OTULINL LYRM1 TGFB1I1 RGS19 PSMG2 AXIN2 CANT1 PTGS1 SLC41A1 ZFP36 PREX1 GEMIN8 SUPT3H AP5S1 APBA3 SDHC SCO1 TMEM87A MYCBP PLCL2 SERPINE1 ADSS1 PPP1R15A SFI1 NUDT8
CBLC FGFR1OP2 ACTBL2 MYL3 MEX3C TBPL2 AP1S2 ODC1 TMEM160 ZNF316 MCOLN1 ARMC10 MLLT6 ZNF296 TMEM161A CNBP KHK MYBPC1 BAHCC1 ART5 PROM1 TDRD9 DPY19L4 STEAP2 AP1S3
RNF135 MCPH1 MTFMT TADA2B NFE2L1 MRPL21 PAIP2 SMO AGPAT2 RBKS NPHP3 ANKRD26 MTARC2 FASTK PALM3 MARCKSL1 HLA-E AP5M1 NR4A1 TUBAL3 SS18 HES1 PPP1R37 NUDT5 CAV2
TPRG1L TMEM168 TRAF3IP2 DENND4A TMEM208 CCDC57 UBTD1 MKX VCF1 TBC1D9 RSAD1 SGMS2 TMEM186 PARD6B SRD5A3 SPNS1 GTF2H1 SPRYD7 EMP3 CSNK1G3 MARK3 CTHRC1 AHR CHST7 DBNL
MDM4 ZFHX3 TIMM10 DDT MRPL23 ZNF436 SYDE1 TBC1D31 FUNDC2 TRIAP1 PTPN18 NLRC3 BAIAP2 PRICKLE3 ALG8 PPP2R3C GRTP1 DCAF10 ZNF277 TMEM115 SLC23A2 SLC41A3 OGDHL LEPROTL1 KRTCAP3
TECR LRFN4 HOXA9 MRPS12 HSPA8 MPC2 EVA1C JAK3 ITFG2 TMEM70 CTSC AKNA NDEL1 TP73 CRIP2 MED12L AXL ZNF771
